Organism: Homo sapiens
Source: Enrichr library L1000 Kinase and GPCR Perturbations
Set type: genes differentially expressed after knockdown, knockout, mutation or overexpression of the named gene
Resource: https://clue.io/

Up-regulated or higher (300):
AAMP, ACSBG2, ACTL7B, ADAM18, ADAM30, ADAMTSL4, AFDN, AGAP2, AKAP1, ALDOC, ALX3, ANO3, API5, APOH, APRT, AQR, ASIC3, ASIP, ATG4B, ATP1B4, AVP, AVPR1A, B9D2, BLK, BNIP1,
BRF1, BTK, BTRC, C22orf46P, CABP2, CACNA1B, CACNA1G, CACNA1I, CAPN10, CCDC40, CCL7, CCN2, CCP110, CCZ1, CD1E, CDH15, CDH8, CDHR5, CFAP410, CFAP45, CFAP46, CFAP74, CHRNB2, CHRNE, CIDEC,
CLEC2D, COLQ, COQ8B, CREBZF, CROCC, CRX, CSTA, CTNND2, CUL3, CXCL2, DCAF15, DCLK2, DDR1-DT, DIO3, DISC1, DNAH9, DNASE1, DOCK6, DRD3, DRD4, EFCAB6, EGR1, EGR4, EIF4A2, ELOA2,
EPHX2, ESS2, ETV2, ETV3, EXTL1, F10, F2RL3, FABP1, FAM110D, FAM120C, FAM182B, FAM186A, FBXW10B, FEM1B, FKBP1A, FLJ11710, FNDC11, FNDC8, FOXD3, FOXP3, FSTL4, FUBP1, GALR2, GBX1, GET1,
GIPR, GJA5, GJC2, GLP2R, GPATCH4, GPC5, GPR135, GPR157, GPR162, GPR25, GUCY1A2, H4C7, HACL2, HCFC2, HCRT, HES2, HEYL, HGC6.3, HOXA11, HOXD11, HOXD13, HOXD9, HS3ST3B1, HS6ST1, HSD3B2,
HSPE1, HTR1A, HTR6, HYDIN, IGHA1, IGSF9B, IKZF4, INSR, IRGC, IRX5, IST1, ITGB3BP, JOSD1, JPH3, JRKL, KCNA2, KCNA6, KCNAB3, KCNC2, KCND1, KCNIP1, KCNK13, KDSR, KIF17, KLK14,
LCMT2, LCP2, LGALS13, LILRB5, LIM2, LINC00474, LOC100131532, LOC100507164, LOC284244, LRCH4, MAD2L1BP, MAK, MAP2K5, MAP2K7, MAP3K13, MAPK11, MAPK4, MAPK8IP2, MEPCE, MFAP1, MIF, MIS12, MTOR, MTTP, MYO7B,
MZF1, N4BP2L2-IT2, NBR2, NCAPH2, NEU2, NEUROG3, NFRKB, NIPBL, NKX2-5, NKX2-8, NMI, NOS3, NOSIP, NOX3, NPAT, NR5A1, NTN3, NUBPL, NUP160, NXF1, OASL, ODZ3, OGG1, OR2H2, OR7C1,
OR7E24, OSGIN1, OXCT2, P2RX2, PAX1, PAX4, PAX7, PCDHGA11, PCDHGA3, PCDHGC3, PCNX4, PDCD1, PDX1, PDZD7, PDZRN4, PGK2, PITPNM3, PKNOX1, PLA2G6, PNMA3, PRDM8, PRKCG, PRLH, PRPF31, PSD,
PUS3, RAB14, RAB6A, RAI1, RBMXL2, REEP1, RGS12, RIN3, RO60, RPL18, RYR3, S100A4, S1PR2, SAA3P, SH2B1, SLC35A2, SLC49A3, SLC4A5, SLC66A3, SMAD9, SMG8, SMIM8, SNAP23, SNRPC, SP140L,
SPATA6L, SPN, SPTB, ST8SIA5, SYT12, TACR1, TAF6L, TAS2R14, TBKBP1, TBX10, TDRD1, TEX28, TGS1, TMEM212, TMEM59L, TNFRSF13B, TNFRSF25, TNFSF11, TNXB, TONSL, TRBC2, TREH, TRIM15, TSC22D4, TSGA10,
TSR3, TTC38, TTLL5, TUBGCP4, VPS16, VSX1, VWA7, XPO7, YES1, ZBTB1, ZBTB7B, ZC2HC1C, ZCCHC4, ZFP64, ZNF227, ZNF235, ZNF324B, ZNF335, ZNF343, ZNF460, ZNF576, ZNF771, ZSCAN32, ZSCAN5A, ZZEF1

Down-regulated or lower (300):
LMAN2L, TMEM222, TOP3A, SIRPB1, B3GALT5, BTBD2, PYGL, CYP2U1, HTR1E, FGF23, NDUFAF5, PTPN9, POLR2D, PRR14L, ZNF208, IL12RB1, THTPA, PADI4, DHRS12, TACR3, ABO, VCPIP1, VNN1, ZNF507, RBM4B,
RPS6, WDR4, EXD3, VPS45, FCN2, NOCT, IFNGR2, GPX5, KIAA1654, SHBG, CPS1-IT1, GUCY1B2, HAL, POU6F1, EBLN2, RND3, BICD2, MID2, MTERF1, MELTF, CYP2A7P1, NCLN, ZNF277, SLC25A44, FARSA,
RAB3D, ATF6, TAAR5, NAPG, TRMT61A, CHRNA10, PARD6B, AGTPBP1, H1-6, STUB1, TXNRD2, TPT1P8, NOP14-AS1, SPATA1, FANCA, ZMYM6, P2RX3, EXD2, GUCY2D, PRDM5, AARS1, TCF12, TRIM48, LMAN2, INPP4A,
CRIP1, FANCC, GLB1, PRKAB1, ATP8B2, ZSCAN12, SLC35F5, TXNDC9, RPL9, STOML1, VAMP8, ADGRV1, PRRC2C, NPY6RP, SEMA4F, DNAH2, PRELID3A, PAMR1, CRCP, PWP1, COQ3, CLCN1, AGO4, IL1RAPL2, NPLOC4,
HR44, SUPT5H, BTNL2, MAP4, DTX4, AGFG1, SLC19A1, FOXL2, FETUB, PARN, TUB, PYCR3, OBP2A, TIMM23, INVS, CCN1, HADHA, OTUD7B, WNT8B, USP14, SELL, TCOF1, MTMR3, EYA3, H2BC15,
GUCA1B, AFF2, XIAP, NPRL3, SERPINA3, CCDC85B, CCDC186, POLR2L, RPS29, CLDN9, RNF10, ACADS, DEF6, HABP4, PLXNC1, RPE, EIF1, SRPK1, CKAP4, VPS33A, BLVRA, PSG4, LOC100287387, GNAS, CYP2C19,
ZNF692, KSR1, HNRNPUL2, TAF13, SMG7, THNSL2, ZFAND3, BTBD7, ADAM7, ZKSCAN5, LHX5, LMTK2, AKAP6, AMELY, SFSWAP, GPR75, DHCR7, ZNF484, TPM1, RCAN3, LOC100093698, NUCB2, ACADVL, YBX3, NTSR1,
RBMS2, MT4, CLSPN, NPVF, ART1, CYP2F1, TBR1, KLF8, CPLX2, TMLHE, AZGP1P1, YIPF4, PRKCI, NENF, HSD17B3, PPP4R2, STX12, POLR1E, CZIB, DCAF17, CLN6, PIK3CB, HPSE2, NRG1, DPH5,
ITSN2, PPP4R1, NPY2R, TREX2, PPIL2, ULK2, FZD9, ATF6B, MRTFA, FAM120A, GABARAP, C1orf216, SIGLEC6, TRIB3, SLC27A2, ATP6V1G2, PPM1G, GIGYF2, TRIM46, PLA2G3, GPR85, SNRPA, ZNF117, ACKR2, CCNK,
SRPK2, ZMYM5, MED8, USP29, DENND2D, USP22, NACA2, BRD7P3, ZNF639, ATP6V0A2, TEDAR, OR1A1, LRIG1, HSPA12A, DSTN, PSG3, SPDEF, MTMR8, UBR4, PSG11, ZFYVE9, TXN, PDAP1, DCTN2, INF2,
ICA1, FOXN2, SLC24A1, MEST, AAGAB, CEP170B, MYCNOS, PRMT2, MAL, SLC18A1, CACNB1, H2AP, CTNNA1, PXDN, CBY1, CDC42BPB, ERCC4, PEA15, HCFC1, FGF3, DOP1A, HRH2, KRT23, PSG7, PSG2,
SLC25A22, B4GALT7, MAST4, EMILIN2, SCUBE2, DDAH1, FRMD8, PLEKHA8P1, FNDC3B, FAM86C1P, MYG1, LRRC8E, SCCPDH, KIR2DL1, MANEA, PHEX, DRC11, ALDOAP2, BMP15, ALPP, SETD2, ABCB11, RGP1, SCMH1, SAMD14

Gene list: ATR knockdown 96h HA1E
